Set: FZD7 knockdown 96h HA1E
Species: Homo sapiens
Database: Enrichr library L1000 Kinase and GPCR Perturbations
Set type: genes differentially expressed after knockdown, knockout, mutation or overexpression of the named gene
Resource: https://clue.io/

Up-regulated or higher (300):
UBE3A, FBXW11, ZNF688, YWHAQ, PIK3CG, H2BC12L, DHX15, H2BC9, MRPL39, ARIH2, NUDT7, WDR19, CYP21A2, CCT8L2, SRD5A1, ASCL3, STMN1, ZNF45, TAOK1, PNPLA2, SOCS7, KLRA1P, NCAPH2, PHLDB1, KHK,
HDAC2, GDF9, ZNF274, STMN3, EXOC5, ABCC9, CEP164, H3C8, ISOC2, TMEM176A, ZNF446, SEC14L5, SMARCE1, MRPL28, ECEL1, GSTCD, PLEKHF2, LMO1, KLHL24, CRADD, NDUFAF1, GMEB1, ELOA, NOC4L, MBL1P,
DBF4B, KIAA0509, LY6G6E, PECR, RXRG, RAB35, EPS15L1, TACR1, IL19, LRIT1, THRB, RBPJ, SLC8A1, GNAO1, PRL, NPAP1, TUSC3, FBXL18, TMSB10, SUGP1, ELMO3, ABI1, PSME4, TLE1, CXCL3,
PTPRH, CYP2C8, USP8, UNC45A, AFF4, TBC1D22B, USP27X, LRRC37BP1, NEIL3, MOS, VSX1, GAD2, RPL35A, PEX26, KPTN, RSL1D1, RRP8, SLC1A4, COPB2, CSH1, ZNF571, PHLPP2, BCOR, KCNAB3, NELL2,
ATP4A, ANP32A, MRPL35, NDC80, OGFOD3, CMTR1, FZR1, AKAP8, GPLD1, DRD3, NKAIN1, TNFRSF10D, PEX19, PXN, BIRC5, CSTA, CDC25C, LOC647070, RASSF4, CSHL1, RPL19, RNF32, PCSK1N, SLC39A9, ZBTB43,
LHB, H2AC18, PRUNE1, B4GALT3, LSM12, CDA, CDKL3, GPATCH8, ZNF286A, EIF3D, OXLD1, ZNF473, NAA40, EIF3M, HLCS, SLC22A7, QRICH1, SETD1B, IKZF5, ZNF562, APOL2, ZNF510, EGLN3, BAMBI, CD300C,
UBTF, WDR70, CXCL8, GTF3C4, BPTF, GPRC5D, DCK, PDK3, AP5S1, DCAF1, IL36R, EXTL2, FGF22, SRRT, SNTG2, C13ORF41, SLC22A6, ACACB, PRELID3A, CACNB2, PRPF19, CEBPZ, ZFP64, ILKAP, FOXL1,
COTL1, INAVA, MPI, MYOM2, KANK3, ZC3H7A, TAP2, SLC10A2, RNF144A, KRR1, CACNG5, CEP162, SP1, NUFIP1, DHX8, H2BC6, ZNF35, ZNF668, KCNA4, CYP2B7P, FZD9, BMP3, GM2A, MOCS3, PPIH,
UGDH, RAD23B, DNASE1L1, CCDC69, TCF25, SF3A3, MXI1, ZFHX2, SLC16A8, PARVB, RTL10, RCC1, ZBTB39, ANKZF1, LMF2, KIF5A, PTGS1, SMAD9, TNFAIP3, PIGP, GUF1, DUSP14, SCN11A, FBXO40, ZC3H7B,
UBE2I, DCX, TRAF1, AGPAT3, P4HB, MAS1, ANKLE2, GCM1, OCM2, AMN, CDON, STAB2, CYP2R1, TRIM27, MAU2, KCNJ4, SUGP2, KXD1, CETN1, MMP13, C6orf47, KHDRBS2, OGA, NOD1, BRD2,
FUT4, MSH3, MUC6, TIPIN, RPGRIP1, SLC1A7, RPS16, TGS1, WNT1, KCNG1, FLT1, SON, GAPDHS, EXOC2, DYRK1A, ARID4B, QTMAN, ARHGAP15, ZFP36L2, METTL22, ISG20L2, TEX14, DOHH, PARD6A, OAZ3,
DAPK3, NAT1, TUBA8, APIP, GPATCH1, LMX1B, GNB5, PANK4, BRD1, VAV1, SLC9A2, FOXO4, EVL, POM121, PRSS21, DCTN2, DNAJC24, OTUD4, NKX2-5, CD68, KLF7, ZFPL1, SYNJ1, FABP2, CLPS

Down-regulated or lower (300):
AARS1, ABCA11P, ABCC4, ABCC8, ACTG2, ACTR2, ADAM9, ADAMTSL4, ADISSP, ADM, ADM2, ADRA1D, AFDN-DT, AGBL3, AGTR2, AKAP6, AMIGO2, ANXA11, ANXA4, APEX1, ARMH3, ATP11B, ATP2B1, ATP2C1, ATP6V0E1,
ATP6V1D, AVEN, BBS9, BMP1, BNC1, BRS3, C11orf58, CALCR, CAMK2G, CASS4, CCAR2, CD177, CD44, CD9, CDC25B, CDC5L, CDSN, CEMIP2, CFAP46, CLCA2, CLDN9, CNOT4, CNTNAP3B, COL3A1, COL5A2,
CORO1B, CPLANE2, CRHR2, CRYGB, CSNK1E, CST1, CSTPP1, CYCS, CYP2A13, CYP2D6, CYP2W1, CYP7B1, DAO, DCAF4, DCBLD2, DDX47, DENND2A, DEPDC5, DIS3, DLEC1, DNAH9, DNAJA4, DNAJB4, DNAJC11, DOK2,
DRC4, E4F1, ELP6, EMILIN1, EML4, ENGASE, ENTPD6, ERCC3, ESRRA, ESRRB, ETV4, EVI5, EXOSC2, F13B, FAM169A, FANCA, FKBP1A, FKBP4, FOSL2, FOXM1, GBX2, GCGR, GJA9, GPR132, GPR161,
GPT, GRHL2, GRIK3, GRM4, GSTT4, GTF2F1, GUK1, H2AX, HERC2P3, HGH1, HIC1, HMOX2, HNF1B, HNRNPA1, HOXA3, HOXA7, HRC, HRH2, HTR3B, HTR5A, IDE, IFNA10, IFNA2, IFT54, IFT56,
IL16, IL21R, IL25, IPO5, JAK3, KCTD2, KIAA0586, KIF25, KISS1, KLHL1, KMT2D, LAIR2, LBR, LGALS13, LGALS3BP, LGR4, LHFPL2, LINC00574, LINC01711, LINC01963, LMAN2, LOC157627, LOC220077, LOC400084, LOC440792,
LOC92249, LPCAT3, LRRC1, LRRC75B, MAFB, MBD3, MEAF6, MEIS3P1, MGLL, MICU1, MIP, MISP, MPST, MRPL13, MT1X, MT4, MTMR8, MYH14, MYO5A, MYOM1, NCAM2, NDUFA8, NDUFV2, NEDD4L, NHLRC2,
NPAS3, NSMAF, NT5E, NXN, OBP2A, ODAD2, OR1E1, OR2W1, OTOF, P2RX6, PACC1, PARVA, PCBP2, PDS5B, PDX1, PDZRN4, PICALM, PIGC, PLA2G2D, PLA2G2E, PLA2G5, PLCH1, PLXNC1, POLR3D, POLRMT,
PON1, PPIB, PPIEL, PPP1R26, PPP4R2, PRB1, PRDX3, PRR13, PTPN21, PTPRK, RAB3GAP1, RAB4A, RAB5A, RABGGTB, RARS2, RBMXL2, RBPJL, RECQL5, RFPL3, RFTN1, RHBG, RMDN3, RNF208, RNF8, RPL4,
RRH, RRM2, RSPH14, RSPH6A, SAFB, SCGB1D2, SCIN, SCN10A, SCN1B, SDC1, SELL, SEMA3D, SEMA4G, SENP7, SETD2, SFTPA2, SH3BGR, SHC1, SINHCAF, SLA, SLC10A3, SLC35E2B, SLC5A4, SMAD4, SMYD2,
SNRPD3, SNX5, SORBS3, SPAG11A, SPAG7, SPRED2, SPRYD7, SSTR1, ST8SIA2, STAM2, STAT5B, STK25, STK3, SYNC, TAX1BP1, TBL1Y, TECPR2, THOC2, TNFAIP2, TNFSF11, TP53I3, TRAF3, TRAP1, TTC12, TTC39A,
TTLL5, TTPA, TULP4, UBB, UMPS, VANGL1, VCL, VEGFD, VPS35, VPS41, WDR43, WDR44, WDR5B, WWC3, XKR8, XPO4, YES1, ZBTB7A, ZC2HC1C, ZDHHC8BP, ZFAND3, ZNF148, ZNF335, ZNF480, ZWINT
